Set: Tubulin inhibitor 6_C32
Species: Homo sapiens
Database: Harmonizome dataset Tahoe Therapeutics Tahoe 100M Perturbation Atlas
Description: Tubulin inhibitor 6 perturbation in C32 cell line (Tahoe Therapeutics)
Set type: drug perturbation
Association: gene-drug perturbation associations by differential expression of gene following drug perturbation
Measurement: gene expression by RNA-seq

Increased expression (100):
GPC6, HIVEP3, NAV2, HSP90AB1, LEF1, APP, EXOC4, ACTG1, TMEM178B, CD109, ESYT2, MACF1, FOS, IFRD1, CDC73, PPFIBP1, ASPH, DST, APLP2, UBE2H, PITPNC1, FMNL2, BHLHE40, SLC2A3, NHSL1,
RERE, PABPC1, UBR5, HIVEP2, PLA2G4A, AFDN, PRELID2, VMP1, CTNNA1, NEDD4L, NCAPG2, INTS6, ZSWIM6, GLS2, SPTBN1, MCL1, CENPF, ATP2B4, PTK2, PFKFB4, COPA, MYH9, SETBP1, CEMIP2, TANC1,
LDHA, FNDC3B, TNIK, TPR, WWTR1, CLIC4, SHISA5, ARRDC3, STAT3, NAV1, PPFIA4, MRTFA, SRPK2, TSC22D1, SND1, FLNB, EPS8, TEX14, PTPRJ, GBE1, LRRC23, MGAT5, PDIA4, CABIN1, FAF1,
HELZ, ATXN1, TLE4, VPS13B, PAX3, STAT1, LPP, OSBPL10, PTPRG, UTRN, IL1RAP, SSBP3, NUP58, FOSB, ABTB2, WNK1, PRKAR1A, SLC9A1, ZNF638, PCBP2, ANO6, PIK3R3, SLC5A3, PDLIM5, ENO1

Decreased expression (100):
GAPDH, VIM, HSPA5, SERPINE2, IGFBP5, TMSB10, VGF, SCD, IFI16, GDF15, S100A6, AKAP12, DCT, HLA-B, MAGI2, TPT1, NAV3, HSP90B1, RPL37A, PTCHD4, CALD1, TIMP3, NLGN1, CTSD, RPLP1,
MTDH, FTL, IMMP2L, TNFRSF19, TAGLN2, PDIA3, RPS12, TPI1, RPS19, TMEM123, PTMA, RPS8, NPC1, SCFD2, TRIM2, RPLP2, RPS24, GNAS, ERO1A, RPL35A, PGK1, PRKRIP1, CD63, IER3, TMEM158,
ZNF704, IFI6, VDAC1, ARHGAP5, MAML3, RPL34, S100A10, HSPB1, IFITM3, MDM2, RPL26, HMGA1, WSB1, DCBLD2, RPS3, PLOD1, SNTB1, TAX1BP1, PKM, NPR2, PTPRF, RPL37, RBMS3, PTPRD, RPL9,
SLC25A36, RRBP1, COL19A1, RPL12, MTPN, RPL31, A2M, RPS29, PLCB1, ZMYND8, HLA-A, CALM1, CCND1, PTTG1IP, RPL30, MARCKS, IGFBP2, RPS6, MT2A, RPL32, SPARC, RPS27A, PTMS, CD44, MAP1B
